Organism: Homo sapiens
Source: Enrichr library Disease Perturbations from GEO
Set type: genes differentially expressed in disease samples or models against controls
Resource: http://www.ncbi.nlm.nih.gov/geo/

Up-regulated or higher (358):
GEM, CES2, SLITRK4, HS3ST2, LOC100132319, STMN2, FGF9, TIMP4, CENPW, PFKL, NOG, LOC100506563, BCAR3, ANKRD1, TNFRSF12A, DYNC2I2, NME1-NME2, RUNX1-IT1, PARM1, TRIM47, VMP1, ARMCX6, HTATIP2, PCDHB10, DUSP3,
S100A16, SRXN1, VSIG10L, DEFB1, PIM1, RNF6, UGCG, GLDN, TUBB6, HYAL1, CAPRIN2, MIR22HG, MEST, ASB14, SLC7A5, SH2B3, EXOSC7, CDC7, PNKP, NFIL3, TNNT2, TOGARAM2, SPIRE1, CD79A, SAA2,
ARRDC4, MRAS, DAAM2, GPX3, NHERF1, RNASE6, AKR1C1, RNF217, SLC16A5, FAM89A, PTPRR, TIMP1, PYGL, MVP, NNMT, FHOD3, TNNI3, UCK2, CDC25B, CYBRD1, OLFML2A, PCDH17, EGR3, ST6GALNAC2, DERA,
AVPI1, MEG3, SPATA20, GPIHBP1, NCR3LG1, P2RX5, GSR, CCRL2, SOX8, MYH8, CLIC6, SNX7, DNAAF9, CTSA, LOC100507603, ANXA8, C19orf12, DUSP4, GDPD5, NQO1, MSRB1, GSTO1, CTSH, S100A2, ACER3,
OCIAD2, PRUNE2, WBP2, EIF4EBP3, KLF5, MARCKSL1, MCUR1, EIF3CL, ST20-AS1, CKS2, SLC25A43, DOK7, PLA2G15, SERPINA3, MOCS1, ZFAT, RHOBTB2, B3GNT9, PCDHB16, RGN, SMOC1, EZR, OSBPL8, NNAT, SORT1,
SLC36A4, MAP3K7CL, ARHGAP36, LDLRAD3, GABRE, GINS3, MIR503HG, AGBL1, CYP2J2, XRCC4, AKR1C2, NELFE, LRFN4, MYO1E, GLRX, MIR4435-2HG, MPZ, LOC100128909, PTENP1, LOC100506582, CSPG4, PLEKHO1, FHIT, ASS1, TMT1B,
NRAV, SCN5A, ATP9A, FLJ41170, NRBF2, PREB, PANX1, LBP, IDI2-AS1, NID2, CHAC1, ELL3, ITGA5, CCDC8, LDOC1, BID, SLC7A7, PAG1, DDN, INPP5F, SPON2, GADD45A, LOC100506941, CDKN1A, AHNAK2,
MS4A4A, WFDC21P, NCKAP5, CRISPLD1, TMEM140, AKR1C3, LINC01563, FCMR, INPP4B, NCAM1, CD151, SRPX, FANCE, CPVL, DYNLL1, FMO1, LOC90768, CYFIP1, LOC100506591, HK1, RAB40B, OVOS2P, PRXL2C, LOC284023, LOC100506922,
FZD10, OXNAD1, SLC38A1, ACTC1, WDSUB1, ARHGEF17, PNMA8A, MAP7D2, COPRS, KCNQ4, IFI30, DLK1, MAFF, NUPR1, SOX11, GPM6B, PLCD3, LINC00622, TMEM178A, CHI3L1, EXOC3, CPLX1, EFNA1, STK25, PSMD8,
PXDC1, MEG9, AACS, C7, GSDME, ZNF883, S100A6, ALDH1B1, UPP1, RBP7, MIEN1, LPAR4, LXN, RPS27L, LOC100506870, PMAIP1, NMRK2, MFHAS1, DIRAS1, FADS3, SPP1, TPST2, KCNC1, LY96, RYR3,
GAS2L3, LOC100129282, TSPAN5, DLEU2, TXN, PERP, IGFBPL1, LOC100507507, C3AR1, GPNMB, TMEM184B, ERV3-2, STN1, ZNF559, CAVIN3, ETV5, GNLY, SLC24A2, IL24, CHRNA1, IFFO1, SCN3B, PLA2G7, KLHL34, C4A,
EFCAB7, PHLDA3, KCNAB2, CKMT2, UCP3, PXDN, CCN1, HEXB, GUK1, SH3BP5, LOC100505729, NR4A3, SCGB1D2, TAX1BP3, SLPI, POPDC2, IGF2, ZBED1, MEG8, WDR45, SH3RF3, METTL21C, RTP1, C2orf69, STC2,
FAM78A, KCNE5, CTDSPL, LOC153546, SLC26A9, GNPDA1, TP53I3, CTSD, IGFN1, OGN, MIR21, DDX39A, LOC643659, LOC100506019, LOC100507226, TANGO2, HBG2, FNIP2, LIMS3, LINC01465, PRODH, GRAMD4, CLEC2B, UAP1L1, GLMP,
PLA1A, VEGFB, CPA4, LOC100505564, UCP2, IGSF6, VAT1, LOC100507372, PRMT6, DUSP23, MYH3, SHISA2, HS6ST2, NDRG4, LINC00963, LHCGR, GCHFR, ZNF385B, RILPL1, LIPG, PROM1, NPR3, SNORD114-3, KCNB1, LAMB1,
CD81, CDK18, NAXE, BTNL8, TRIM16, CA4, KLHL40, MYBPH

Down-regulated or lower (242):
ABCG1, ACTN3, ADIPOQ, ADRB2, AGMAT, AKR1B10, ANGPT1, ANKRD20A5P, APCDD1, AQP4, ARRDC3, ASB15, ASB16, BATF2, BCKDHB, BCL6, C12orf75, C16orf54, C1orf105, CA2, CAB39, CALML6, CASQ1, CBLN4, CCDC80,
CD38, CD3D, CD8A, CDCA7L, CEP85L, CES1, CFAP107, CFD, CHAF1B, CHRDL1, CIART, CIMIP2B, CNKSR1, CNST, COL21A1, COQ8A, CPA3, CRIP1, CRIPTO3, CTH, CXCL9, CYAT1, DNAJC5B, DPF3, DPT,
DTWD2, DUSP10, DUSP28, EIF4E3, ELOA-AS1, EPSTI1, EXOC8, EYA1, FABP7, FAM238C, FEM1C, FHL2, FITM1, FLJ44896, FNDC1, G0S2, GADD45G, GDA, GDF1, GHR, GLDC, GPAM, GPT2, GREM2, GTF2H5,
H2AC6, H2BC21, H2BC5, HEY2, HINT3, HOXA10, HOXC10, HPN, IER5, IGHG2, IGK, IGSF22, IL17D, ITGB6, JAK2, JCHAIN, JPH1, KCNJ2, KCNQ5, KMT2E-AS1, LAPTM4B, LDAF1, LGR5, LIAS, LINC00310,
LINC00312, LINC00515, LINC00844, LINC01091, LMOD1, LNPK, LOC100128416, LOC100287807, LOC100288320, LOC100288911, LOC100506728, LOC100506730, LOC100506966, LOC100506992, LOC100507185, LOC100509139, LOC100509621, LOC100510009, LOC100510224, LOC151121, LOC286052, LOC286071, LOC286367, LOC440983, LOC643733,
LOC646736, LOC652493, LOC729680, LONRF2, LRP1B, LRRC20, LRRC3B, LSMEM1, LYRM7, MAP2K6, METTL21EP, MINAR1, MLF1, MN1, MSTN, MYH1, MYL5, MYL6B, MYLK2, MYLK3, MYLK4, MYOC, MYOM2, MYOM3, NDRG2,
NEK10, NEURL1, NIPSNAP3B, NPHP1, NR3C2, NRAP, NTF3, NUDT3, NUSAP1, ODAD4, ORMDL3, OSBPL3, PAIP2B, PBX1, PCOLCE2, PDE11A, PDIK1L, PDLIM1, PDLIM3, PEBP4, PER2, PHTF2, PLAAT1, PLIN1, PNMT,
PPM1J, PPP1R1C, PPP3R1, PRKAG3, PRR16, PRR32, PRRG1, PTPN14, PVALB, PWAR5, PYGM, RAB9B, RASA4, RASA4B, RASA4CP, RBKS, RCSD1, RHOBTB1, RIPOR2, RNF128, RNF150, RPS6KA5, RSAD2, RSPO3, SAMD13,
SAR1B, SEC14L5, SELENBP1, SFRP4, SH3RF2, SIM1, SLC49A3, SMAD7, SMCO1, SMTNL1, SPHAR, SPSB4, SRFBP1, SRPK3, STYX, TET1, THRSP, TMEM116, TMEM131L, TMEM132C, TMEM52, TMEM64, TNNI1, TPSAB1, TPSB2,
TRBC1, TRDN, TSPAN8, TUBA4A, UBE2T, UNC13B, USO1, VEZF1, VHRT, VLDLR-AS1, VPS13A, WNT5A, XPO4, ZBTB6, ZC3H6, ZNF273, ZNF703

Gene list: Pompe disease, infantile-onset form UMLS CUI-C0342751 human GSE38680 sample 870
Study: GSE38680
